KLHL6
Homo sapiens, Enrichr library LINCS L1000 CRISPR KO Consensus Sigs

Set type: genes differentially expressed after knockdown, knockout, mutation or overexpression of the named gene
Resource: https://maayanlab.cloud/sigcom-lincs/#/Download

Up-regulated or higher (248):
TSC22D2, AZGP1, ACYP2, EAF2, VCAM1, IER5, NUDT9, COMP, HEY1, GAR1, RAPGEF5, GAL, TMSB15A, CLU, P2RX5, ANXA3, PNO1, APOA1, LAMP5, SLC38A1, HSD17B2, HSD17B6, CD36, THBD, CLIC2,
OLFML2A, PAPSS2, RAB1A, HMOX1, SGCE, PAX5, NPY, SOD2, WTAP, MYOF, ERG, PDE2A, PHF10, SLC7A11, FBXO21, CSRP2, RAP1GAP2, CPS1, KRT8, TIMP1, SUGCT, STX7, SCD, CXCL13, LSM5,
KLF6, NR1H3, MUC2, CTTN, NPR3, ASPH, AKR1C3, TIMP3, TFF1, ARHGAP29, MYO1B, GOLGA8A, CRK, ANGPTL2, PEX3, CA2, ANPEP, UGT2B15, FTH1, RIDA, RRAGC, PPARG, COBLL1, MMP9, ID1,
TASOR2, SHOC2, DLX2, TSC22D1, PHACTR2, SCGB2A1, SPON1, AGTR1, GBA3, SOWAHC, TM4SF1, PDGFRA, CYP2J2, PCK1, LRRC15, ACAT2, RND3, NOTCH2NLA, ETS2, PDZK1, MPC1, ETFA, CPE, HECA, ADRA2A,
AHNAK, SLC27A2, DLC1, MARCKS, CXCL10, RIPK2, REEP1, AOX1, ROCK2, ALDH7A1, HSPA1A, ABCB1, ITGAV, GSTM3, PRKD3, GNAI1, UBE2B, DNAJC15, EEF1E1, IRX5, HYAL1, DCK, SLC38A2, DNASE1L3, COL10A1,
SPHK1, DAB2, BASP1, CREBZF, AREG, PON3, CD79B, PPP3CA, ATP2A3, OSBPL10, RAP1GDS1, OAT, CXCL12, CKS2, DNAJA3, S100A10, ETNPPL, CCDC6, RUFY3, SLCO4A1, EFHD1, CHST15, GUCY1A1, L1CAM, RASIP1,
ZBTB38, PEX7, SERPINE2, MRPL13, TNFAIP3, MAP7, CCL19, EHD3, TAP1, SGK1, PCSK6, IFNGR1, DDX21, SUPV3L1, CDV3, HERPUD1, CLC, RAB32, FBN1, CPB1, DNAJC12, SLC30A1, CXCL9, PERP, VTN,
GREM1, ZNF165, CALD1, KANK1, FABP4, SLC25A32, FST, PDE10A, ABLIM1, SLC20A1, PUF60, TFDP1, HOXC6, GSTA1, ACSL5, GCH1, SKAP2, ACOT13, GRAMD2B, EEF1A2, NTRK2, CTBP2, ADAMDEC1, SEMA6A, ENPP2,
ADIRF, SMPDL3A, MAP3K5, GLUD2, REXO2, MAP1LC3B, ANKS1A, VIPR1, UGT2B28, ACKR3, RAB13, LOX, PHLDA2, ADD3, TIMM22, PROM1, SNAI2, RCN2, KRT23, PXDC1, HHEX, SLC39A6, GNG11, TBC1D9, F2RL1,
MRPL18, MT1M, CRIP1, KHDRBS3, TMEM243, LXN, SLC26A2, NNMT, ENPP1, CD40, PLEK, NOLC1, ZNF721, IDI1, HMGCS2, CGA, PLEKHF2, MOK, SLC26A3, TCP1, FASN, SCARB2, CCL21

Down-regulated or lower (247):
A2M, AAMDC, ACTG2, AGR2, AKR1B10, ALDH1A2, ALDH1A3, ALDH3B1, ALDH9A1, ALG8, ALOX5AP, AMPH, ANXA1, APOBEC3G, ARHGAP26, ARHGDIB, ARRB2, ATP11B, ATP6V1D, BAG2, BCHE, BMP4, C1R, CADPS2, CAMK1,
CASP10, CCL20, CCR1, CCR2, CD1D, CD3E, CD7, CD70, CDC42EP3, CEACAM6, CFB, CFD, CFI, CHL1, CHRDL1, CKAP4, CLNS1A, CNN1, COCH, COL1A2, COL21A1, COL4A5, COLEC12, CRISP3, CTSH,
CXCL1, CXCL5, CXCL8, CXCR2, CYP1B1, CYP4B1, DAPK1, DES, DOHH, DPYD, EIF1AY, ELAVL3, ELF3, ENC1, ENO2, ENTPD1, ERAP2, EYA2, FBLN1, FBXW7, FCGR2B, FCGR2C, FEZ1, FGR, FLNA,
FUT8, FXYD2, GABARAPL1, GALC, GALNT11, GALNT12, GAPDH, GIMAP4, GLUL, GNLY, GP1BB, GPR65, GPRC5A, GYPC, HDHD3, HERC6, HP, IDH2, IFI44, IFI44L, IFI6, IFIT1, IFITM1, IFITM2, IGBP1,
IGFBP5, IGLL1, IKBKE, IL1RN, IL2RB, INAVA, INPP4A, ITGAM, JARID2, JCHAIN, JPT2, KANK2, KAT7, KCNMB1, KCTD14, KDM5D, KLK11, KLRB1, KRT1, KRT13, KRT15, LCN2, LGALS9, LGR5, LIF,
LMO4, LPAR6, LTF, LYPD1, MAFB, MAL, MAN1C1, MAP9, MCOLN1, MDK, MGP, MKRN1, MMP7, MOXD1, MUC4, MUC5B, MX1, MX2, MYL10, NAMPT, NCKAP1L, NELL2, NFATC3, NFE2L3, NKG7,
NMU, NPEPL1, NPTXR, NTS, OAS1, OAS2, OLFM4, OXA1L, PAK1, PBXIP1, PCM1, PCNA, PCSK2, PDZK1IP1, PGC, PGGHG, PKM, PLBD1, PLCB1, PLEKHB1, PLN, PNMA2, PNMA8A, POLR1D, PRAME,
PRDX2, PRPF4, PTN, PTPN22, RAMP1, RARRES1, RCBTB2, RNF167, RPS4Y1, RRS1, RSF1, RXRA, S100A9, SALL1, SAMD9, SAMHD1, SCEL, SCGB1A1, SCNN1A, SEMA3A, SEMA4D, SERPINB2, SERPINB3, SERPINB9, SERPINH1,
SFTPA2, SFTPB, SFTPD, SH3GLB2, SLA, SLC16A3, SLC47A1, SLIT2, SLPI, SMCHD1, SNAPC2, SOAT1, SORBS2, SSBP2, SSX1, STC1, SYT1, TACSTD2, TCAP, TCN1, TESC, TGM2, TKTL1, TM6SF1, TMC5,
TMEM132A, TMX4, TNFAIP2, TNFRSF1B, TNFSF10, TP53I11, TPM2, TPSAB1, TPSB2, TREM1, TRIB2, TRPV6, UCHL1, USP18, VTCN1, WFDC2, WIF1, WNT5B, ZNF205, ZNF266, ZNF32, ZNF551
